Organism: Homo sapiens
Source: Enrichr library LINCS L1000 Chem Pert
Set type: genes differentially expressed after treatment with a drug or compound
Resource: https://clue.io/

Up-regulated or higher (6):
- KRT19 (keratin 19)
- GNAS (GNAS complex locus)
- CD24 (CD24 molecule)
- LAMP3 (lysosome associated membrane protein 3)
- ARL4C (ARF like GTPase 4C)
- GOLGA8H (golgin A8 family member H)

Down-regulated or lower (10):
- BNIP3L (BCL2 interacting protein 3 like)
- CCND2 (cyclin D2)
- CD59 (CD59 molecule (CD59 blood group))
- CDH2 (cadherin 2)
- GABBR2 (gamma-aminobutyric acid type B receptor subunit 2)
- HBB (hemoglobin subunit beta)
- ID3 (inhibitor of DNA binding 3)
- LTBP1 (latent transforming growth factor beta binding protein 1)
- MAFB (MAF bZIP transcription factor B)
- TF (transferrin)

Gene set: LJP009 A549 24H-SYK-inhibitor-1.11
